Organism: Mus musculus
Source: Enrichr library RummaGEO DrugPerturbations 2025
Set type: genes differentially expressed after treatment with a drug or compound
Resource: https://rummageo.com/

Down-regulated or lower (30):
- Abhd17c (abhydrolase domain containing 17C)
- Ankrd22 (ankyrin repeat domain 22)
- Ca6 (carbonic anhydrase 6)
- Ccl20 (C-C motif chemokine ligand 20)
- Chrdl2 (chordin-like 2)
- Cops3 (COP9 signalosome subunit 3)
- Csn1s1 (casein alpha s1)
- Csn2 (casein beta)
- Rgs16 (regulator of G-protein signaling 16)
- Gjb6 (gap junction protein, beta 6)
- Krt25 (keratin 25)
- Krt34 (keratin 34)
- Krt73 (keratin 73)
- Krt9 (keratin 9)
- Krtap11-1 (keratin associated protein 11-1)
- Krtap3-1 (keratin associated protein 3-1)
- Krtap8-1 (keratin associated protein 8-1)
- Msln (mesothelin)
- Pigr (polymeric immunoglobulin receptor)
- Prr9 (proline rich 9)
- Rgs8 (regulator of G-protein signaling 8)
- Rptn (repetin)
- Scrg1 (scrapie responsive gene 1)
- Sftpd (surfactant associated protein D)
- Spp1 (secreted phosphoprotein 1)
- Tchh (trichohyalin)
- Tent5c (terminal nucleotidyltransferase 5C)
- Tmprss4 (transmembrane protease, serine 4)
- Tspan10 (tetraspanin 10)
- Ubd (ubiquitin D)

Set: GSE63857 3 V 2 TAMOXIFEN MOUSE
Study: GSE63857
